Organism: Homo sapiens
Source: Harmonizome dataset Tahoe Therapeutics Tahoe 100M Perturbation Atlas
Set type: drug perturbation
Association: gene-drug perturbation associations by differential expression of gene following drug perturbation
Measurement: gene expression by RNA-seq

Increased expression (100):
KRT18, LDHA, CEMIP, RPL3, AREG, FAT1, ATP1B1, LMO7, SPTBN1, ITGA6, DSPP, MYH9, RPL13A, TPM4, EZR, LAMA4, ONECUT3, ANXA2, HSPA8, ITPRID2, APP, MUC13, MT2A, EEF2, KRT19,
RPL18A, H1-0, ITGA2, CD55, PGK1, SLC12A2, PRSS3, ASPH, TMEM45B, SERPINB1, TNFRSF21, CEACAM5, ANXA11, PHLDA1, PPP3CA, PELI1, RPS4X, APLP2, LAMC2, GAREM1, KLF3, FLNB, TBC1D8, MCL1, KRT8,
TPM3, PLEC, ENO1, MPRIP, CYP3A5, HNRNPA1, GAPDH, CADPS, SVIL, LOC102724023, PSD3, MYL12A, KLF5, SLC2A1, ERRFI1, KLF6, MYOF, EMP1, PLAUR, LAMB3, TIPARP, ST3GAL1, VEGFA, SPTAN1, NALF1,
MYH14, MT1E, CANX, FLNA, NCOR2, CDH17, LIPH, SOX9, TRIM2, PPP1R15A, SORL1, LRRFIP1, QSOX1, CTNND1, ABHD2, SH3D19, MYO18A, CLDN4, ADAM19, NUMA1, NAB1, MT1X, TMSB4X, DDX17, USP6NL

Decreased expression (100):
- TMSB10 (thymosin beta 10)
- HSP90B1 (heat shock protein 90 beta family member 1)
- NPSR1 (neuropeptide S receptor 1)
- HSPA5 (heat shock protein family A (Hsp70) member 5)
- RPS6 (ribosomal protein S6)
- MUC6 (mucin 6, oligomeric mucus/gel-forming (gene/pseudogene))
- PTMA (prothymosin alpha)
- MUC5AC (mucin 5AC, oligomeric mucus/gel-forming)
- GPHN (gephyrin)
- GOLGA4 (golgin A4)
- GMDS (GDP-mannose 4,6-dehydratase)
- MDM2 (MDM2 proto-oncogene)
- GFPT1 (glutamine--fructose-6-phosphate transaminase 1)
- AGAP1 (ArfGAP with GTPase domain, ankyrin repeat and PH domain 1)
- RPLP2 (ribosomal protein lateral stalk subunit P2)
- RPS2 (ribosomal protein S2)
- FNDC3B (fibronectin type III domain containing 3B)
- ANKRD11 (ankyrin repeat domain 11)
- PDIA3 (protein disulfide isomerase family A member 3)
- RPL34 (ribosomal protein L34)
- HMGA1 (high mobility group AT-hook 1)
- SCD (stearoyl-CoA desaturase)
- ZFAND3 (zinc finger AN1-type containing 3)
- HSP90AA1 (heat shock protein 90 alpha family class A member 1)
- RPS8 (ribosomal protein S8)
- NCOR1 (nuclear receptor corepressor 1)
- AP3B1 (adaptor related protein complex 3 subunit beta 1)
- RBM39 (RNA binding motif protein 39)
- GBE1 (1,4-alpha-glucan branching enzyme 1)
- RPL36 (ribosomal protein L36)
- COG5 (component of oligomeric golgi complex 5)
- RPS25 (ribosomal protein S25)
- RPLP1 (ribosomal protein lateral stalk subunit P1)
- HSPD1 (heat shock protein family D (Hsp60) member 1)
- RPS19 (ribosomal protein S19)
- RPS23 (ribosomal protein S23)
- TFF3 (trefoil factor 3)
- KMT2E (lysine methyltransferase 2E (inactive))
- AGR2 (anterior gradient 2, protein disulphide isomerase family member)
- RPS29 (ribosomal protein S29)
- MON2 (MON2 regulator of endosome-to-Golgi trafficking)
- PNISR (PNN interacting serine and arginine rich protein)
- IARS1 (isoleucyl-tRNA synthetase 1)
- SETD5 (SET domain containing 5)
- NFIA (nuclear factor I A)
- FNDC3A (fibronectin type III domain containing 3A)
- ZNF292 (zinc finger protein 292)
- ITPR2 (inositol 1,4,5-trisphosphate receptor type 2)
- AKAP9 (A-kinase anchoring protein 9)
- DNAJC3 (DnaJ heat shock protein family (Hsp40) member C3)
- SBF2 (SET binding factor 2)
- S100A6 (S100 calcium binding protein A6)
- RPS16 (ribosomal protein S16)
- MBNL2 (muscleblind like splicing regulator 2)
- MAP4 (microtubule associated protein 4)
- RPL37A (ribosomal protein L37a)
- INSIG1 (insulin induced gene 1)
- RTN3 (reticulon 3)
- RAP1B (RAP1B, member of RAS oncogene family)
- MED13L (mediator complex subunit 13L)
- PTEN (phosphatase and tensin homolog)
- PUM2 (pumilio RNA binding family member 2)
- FAM13A (family with sequence similarity 13 member A)
- PRRC2C (proline rich coiled-coil 2C)
- RPS24 (ribosomal protein S24)
- RPL5 (ribosomal protein L5)
- P4HB (prolyl 4-hydroxylase subunit beta)
- DLG1 (discs large MAGUK scaffold protein 1)
- ZCCHC7 (zinc finger CCHC-type containing 7)
- GARS1 (glycyl-tRNA synthetase 1)
- SEC31A (SEC31 homolog A, COPII component)
- RPL21 (ribosomal protein L21)
- ALCAM (activated leukocyte cell adhesion molecule)
- UBA6 (ubiquitin like modifier activating enzyme 6)
- RPL17-C18orf32 (RPL17-C18orf32 readthrough)
- HSD17B12 (hydroxysteroid 17-beta dehydrogenase 12)
- ESRP1 (epithelial splicing regulatory protein 1)
- BCKDHB (branched chain keto acid dehydrogenase E1 subunit beta)
- SLC7A11 (solute carrier family 7 member 11)
- TTC3 (tetratricopeptide repeat domain 3)
- RPS21 (ribosomal protein S21)
- RAB1A (RAB1A, member RAS oncogene family)
- BTBD9 (BTB domain containing 9)
- SENP6 (SUMO specific peptidase 6)
- FAF1 (Fas associated factor 1)
- NKTR (natural killer cell triggering receptor)
- CASK (calcium/calmodulin dependent serine protein kinase)
- APBB2 (amyloid beta precursor protein binding family B member 2)
- PICALM (phosphatidylinositol binding clathrin assembly protein)
- ZMYM2 (zinc finger MYM-type containing 2)
- CBX3 (chromobox 3)
- CLTC (clathrin heavy chain)
- MLEC (malectin)
- SEC24D (SEC24 homolog D, COPII component)
- HNRNPH1 (heterogeneous nuclear ribonucleoprotein H1)
- SSR1 (signal sequence receptor subunit 1)
- SOS1 (SOS Ras/Rac guanine nucleotide exchange factor 1)
- CALR (calreticulin)
- CDK13 (cyclin dependent kinase 13)
- ARIH1 (ariadne RBR E3 ubiquitin protein ligase 1)

Set: Artesunate_LS 180
Artesunate perturbation in LS 180 cell line (Tahoe Therapeutics)
